BRD-K87592402
Homo sapiens, Harmonizome dataset LINCS L1000 CMAP Chemical Perturbation Consensus Signatures

Set type: small molecule perturbation
Association: gene-small molecule associations by differential expression of gene following small molecule perturbation
Measurement: gene expression by L1000 assay

Increased expression (28):
HS2ST1, SUZ12, CHAT, TP53I3, ZMYM2, PTBP2, NR1H3, PTGS2, DAP, CLDN7, SERPINA6, IL17RB, ZDHHC6, DR1, GNG4, TCFL5, A1CF, RAP1GAP2, PAH, GPHN, PALS1, LGALS3, FGFR2, CDH10, SPEN,
TCTA, ANPEP, FRS2

Decreased expression (34):
- TXNDC9 (thioredoxin domain containing 9)
- TRIM38 (tripartite motif containing 38)
- MT1X (metallothionein 1X)
- SPOP (speckle type BTB/POZ protein)
- UBXN1 (UBX domain protein 1)
- TBC1D8 (TBC1 domain family member 8)
- GARRE1 (granule associated Rac and RHOG effector 1)
- USP19 (ubiquitin specific peptidase 19)
- NDUFS8 (NADH:ubiquinone oxidoreductase core subunit S8)
- KCNK7 (potassium two pore domain channel subfamily K member 7)
- CLCA2 (chloride channel accessory 2)
- MAP4 (microtubule associated protein 4)
- PFKM (phosphofructokinase, muscle)
- BAD (BCL2 associated agonist of cell death)
- ACTN2 (actinin alpha 2)
- PDLIM5 (PDZ and LIM domain 5)
- TMEM132A (transmembrane protein 132A)
- INPP4A (inositol polyphosphate-4-phosphatase type I A)
- PHLDB1 (pleckstrin homology like domain family B member 1)
- CD44 (CD44 molecule (IN blood group))
- ATP5MF (ATP synthase membrane subunit f)
- TPM2 (tropomyosin 2)
- CHST10 (carbohydrate sulfotransferase 10)
- WASHC4 (WASH complex subunit 4)
- ACOX3 (acyl-CoA oxidase 3, pristanoyl)
- RNASE3 (ribonuclease A family member 3)
- MSH3 (mutS homolog 3)
- HCRTR2 (hypocretin receptor 2)
- SLFN12 (schlafen family member 12)
- MBD5 (methyl-CpG binding domain protein 5)
- AAMDC (adipogenesis associated Mth938 domain containing)
- IGF2BP1 (insulin like growth factor 2 mRNA binding protein 1)
- BLK (BLK proto-oncogene, Src family tyrosine kinase)
- MIS18BP1 (MIS18 binding protein 1)
